BF-34-DG44_10uM
Homo sapiens, Harmonizome dataset NIBR DRUG-seq U2OS MoA Box Gene Expression Profiles

Dose=10uM, CID 6509858 (Novartis, 6509858)

Link: https://pubchem.ncbi.nlm.nih.gov/compound/6509858
Set type: drug perturbation
Association: gene-drug perturbation associations by differential expression of gene following drug perturbation
Measurement: gene expression by RNA-seq

Increased expression (3):
THOC6, PGA3, ENAM

Decreased expression (7):
MZT2A, KAT2A, ATF4, KISS1, PNKD, TAGLN2, CDH24
